Organism: Mus musculus
Source: Enrichr library RNAseq Automatic GEO Signatures Mouse
Set type: genes differentially expressed between conditions of a GEO RNA-seq study

Up-regulated or higher (250):
AA986860, Ablim3, Acot7, Acp3, Adamtsl4, Adgrf2, Adgrl2, Ahr, Aif1l, Aldh1a3, Aldh3b3, Alox12b, Ank3, Anxa1, Anxa9, Arg1, Arhgap40, Asprv1, Atp2c2, Atp6v1c2, AU018091, Aurkb, BC016579, Bspry, Btc,
Ca2, CAAA01093181.2, Cadm4, Ccnb1, Cd200, Cd99l2, Cdk1, Cdsn, Ceacam1, Cemip, Cers3, Cgn, Cldn23, Clip4, Clu, Cnfn, Col18a1, Cpne5, Crabp1, Crabp2, Cst6, Ctsl, Cwh43, Cyp4f39, D7Ertd443e,
Defb14, Defb6, Dgat2, Dhcr24, Dhcr7, Dhrs3, Dsc2, Dusp18, E2f8, Ecm1, Efemp1, Egr2, Ehf, Elovl4, Eml3, Emp1, Endod1, Endou, Epcam, Ephx3, Epn3, Eps8l1, Erfe, Espl1, F2rl2,
Fads3, Fam167a, Fgfbp1, Foxq1, Fscn1, G6pdx, Gabrp, Gas7, Gcnt2, Gjb2, Gjb3, Gjb4, Gk, Gm2a, GM45233, Gm8203, Gm9836, Gprc5b, Grhl1, Gsdma, Gsta4, Hbegf, Hcar2, Hebp2, Homer2,
Hopx, Hypk, IL1F9, Il34, Ildr1, Inava, Itpkb, Ivl, Kif23, Kif2c, Kifc3, Klhdc7a, Klk6, Klk7, Klk8, Krt7, Krt78, Krt8, Lce1m, Lgalsl, Lipe, Lipg, Liph, Lratd1, Ltf,
Ly6g6c, Lypd5, Mab21l4, Mal, Mal2, Mall, Map6, Mapre2, Metrnl, Mgat3, Mmp9, Moxd1, Msln, Mst1r, Mtrnr2l7, Muc15, Mxd1, Myl7, Myo5b, Nbeal2, Nes, Nfe2l3, Nherf1, Nipal1, Tec,
Nrp1, Nucb2, Nupr1, Olfm2, Osgin1, P2ry2, Pacsin3, Pcdh1, Pck2, Pcsk6, Pfkfb4, Pla2g4a, Plekha7, Plekhs1, Plin2, Pnpla1, Pnpla3, Ppbp, Ppfibp2, Ppl, Prag1, Prom2, Prss27, Psapl1, Psca,
Pstpip2, Ptafr, Ptges, Ptgr1, Ptgs1, Pthlh, Rab11fip1, Rab11fip5, Rasa4, Rhof, Rin3, Rnf222, Rrm2, S100a8, S100a9, Sack1a, Sbsn, Scel, Sema5a, Septin5, Serpinb2, Serpinb8, Serpine1, Sh3d19, Sh3kbp1,
Shank2, Shroom3, Slc15a1, Slc17a9, Slc18a1, Slc37a1, Slc5a1, Slc6a14, Slc6a9, Slco1a5, Slco2a1, Slpi, Sned1, Sorcs2, Sowahb, Sox11, Spink5, Spns2, Sprr1a, Sprr2d, Sprr2e, Sprr2g, Sprr3, Sptbn2, St3gal4,
St8sia2, Stab1, Stard5, Stra6, Tgfa, Tgm1, Tlr5, Tmprss11b, Tmprss11e, Tnfaip2, Top2a, Tpt1-ps3, Trex2, Trim2, Ttpal, Uhrf1, Upk3bl, Upp1, Vdr, Vsig10l, Vtcn1, Wipi1, Wnt7b, Xkrx, Zfp710

Down-regulated or lower (250):
Rchy1, Mras, Siah1a, Trmt61a, Anks3, Zfp202, Nufip1, Cdkn2aip, Acer3, Fhl1, Traf2, Hoxc8, A3galt2, Med26, Ddit4l, Timm10, Col11a2, Ccdc117, Mrpl9, Ercc5, Zbtb10, Tfb2m, Ccdc57, Ptp4a3, Eed,
Aen, Ctc1, Micu3, Mterf3, Mdm2, Ephx1, Selenoo, Ccer2, Bmp2, Cpped1, Dio3, Wdr35, Dmrta2, Klrg2, Syt4, Rbm38, Glrx3, Rnf169, Inka2, Arvcf, Ccdc166, Gng4, Eda2r, Gtf2h1, Rnd3,
Zfp688, Gm1980, Nsrp1, Zkscan14, Nr1d1, Maoa, Rrp36, Aasdhppt, Zbtb24, Ddx50, Armc7, Kcnc3, Rap2a, Flvcr1, Ptx3, Adrb2, Jag2, Prmt2ip, Zfp120, Txnip, Zscan21, Umps, Dglucy, Hmces, Nfkbia,
Fam124a, Cpt1c, Nmd3, Dcn, Fam161a, Gjd2, Klf11, Espnl, Lbh, Rpl30-ps9, Rpl31-ps4, Klhl22, Aaas, Cbx6, Zfp956, Ddias, Polk, Mrm1, AU019823, Mark1, Crebzf, Abcb1b, Per1, Abhd4, Hdgfl3,
Slc19a2, Gnb1l, Slc12a4, Chd5, Rev1, Tchp, Gm10401, Mybl1, Rpf1, Arf2, Cul9, Slc16a7, Flrt3, Nhlrc1, Zfp316, Fiz1, Mcam, Ppie, Cebpz, Bdnf, Uap1l1, Nkx2-9, Zfp346, Crcp, Mt1,
Tbpl1, Mix23, Zfp296, Klhdc2, Bbc3, Nr1d2, Prss35, Celf4, Cyp27b1, Pus3, Depdc7, Ina, Itga2b, Surf6, Tprkb, Afg1l, Luc7l, Hnrnpll, Psd, Srp68, Brix1, Irak1bp1, Plod2, Ces2g, Acrbp,
Arl8a, Ccdc191, Zfp553, Def6, Fam216a, Tjap1, Schip1, Ajuba, Zfp593, Endov, Fez2, Ddit3, Smoc1, Amot, Ptbp2, Mrpl47, Vhl, Mrps31, Rbm43, Nfyb, Ltbp4, Wnt3, Efnb3, Spopl, Kansl1l,
Wnt10b, Mvb12b, Myc, Kcnj14, Uhrf2, Sirt1, Fjx1, Pnrc1, Nr4a1, Kat8, 6820431F20Rik, Sult4a1, Tceanc2, Bloc1s2, E4f1, Gadd45g, Taf7, Yars2, Rpp38, Pygm, Bbs4, Trp53inp1, Zfp984, Dnttip2, Tef,
Klhl26, Rho, Il1r1, Ptpdc1, Ppp1r9b, Gfer, Avil, Mex3b, Akap1, Lims2, Zfp35, Zbtb48, Gtse1, Phax, Dyrk3, Tdrp, Dnajb4, Zfp958, St3gal6, TMEM28, Trim7, Rnf115, Slc25a36, Wdr4, Phyhipl,
Mettl16, Serpine2, Insyn1, Dlx2, Sap30bp, Taf1a, Gnl3, Aoc2, Btg2, Plagl1, Mt2, Gm3739, Tbc1d2, Mrps30, Rrp8, Cited2, Gm3411, Hgh1, Ptpn2, Hdac11, Nog, Ccng1, Sirpa, Prss23, Ddx28

Gene list: Data Mining Paradigm Processes GSE100100 4
Study: GSE100100
